STAT2 KD HUMAN GSE50588 CREEDSID GENE 2800 UP
Homo sapiens, ChEA3 benchmark signatures

Content: genes that go up after a single transcription factor is knocked out, knocked down or overexpressed (GEO study)

Genes (278):
NEMP2, RPS6KB1, PCLAF, NLRP7, SREBF2, FBRS, PCCA, NELFCD, AIMP2, CTNNA1, UGT1A3, TUBA1A, GCA, PDIK1L, RANGAP1, MIDN, GNE, MMD, QTRT2, STX2, CCL17, EMC8, ZMYND8, CGRRF1, IL15,
KCNMB1, ITGA9, MTA1, S100A13, SELENOS, KAT6B, LGALS14, PLEC, MYRIP, MIR586, PDE4B, SNAPC2, FLVCR2, EEF1A2, S100A4, RHOG, TGFB1I1, AP1G2, CYB5R3, TCERG1, PSMC4, NDUFV3, MRPL9, SPTBN1, VAC14,
IGFBP6, LCE1B, TRAPPC5, C4BPB, SLC35A4, PALD1, IRF2BP1, UBA1, SNRNP200, HAPLN3, PXDN, ATP6V1E1, TIMM10B, WDR89, BCL3, MRPL38, MVP, UBAP2, RALY, ADD3, ENPP2, IL5RA, CMTM7, POLR1F, CCL22,
SELENOM, ACTN1, MVK, MAP3K11, CBX8, VDAC3, PRDX5, UNC45A, GSTK1, HNF4G, MSRA, NUCKS1, RAD23A, PTPN1, STX18, BIRC3, GBP1, NT5DC2, ZBTB6, PSME1, PDLIM5, PIM2, PSD4, XPA, PNPLA8,
NELFB, FLYWCH2, NR3C2, XCR1, CCDC102A, PIR, IKZF3, NEUROG2, S100A10, CALN1, TLE5, SPA17, XAB2, SFPQ, HMGCS1, MCTP2, RBM7, ZNF823, PPP2R5B, IL4I1, RERE, SIT1, NUTF2, HMOX1, STXBP2,
FKBP2, CD82, NCALD, SDHB, AUTS2, ZNF804A, ENTPD3, GBP2, ACD, ZCCHC14, DTX3, MGRN1, CREB3, SPATS2L, SNTB1, LMAN2, CPEB2, RPS6KA2, GFUS, ASB8, FCRL4, CXCL10, ITPK1, STRN4, PKM,
DSCAM, WDR83, TMOD1, IL1B, GNAI2, MBIP, SOX9, ZNF517, MSX1, PSMB10, CHPF, CCDC124, BBS2, ZFP1, SNORD114-2, ALDH4A1, CARM1, TDP1, VPS41, PSMG3, ACP1, HABP4, SRSF11, CCDC88C, FAM120A,
PLSCR4, INTS4, KDM2A, PITPNM1, MGST1, SLC12A2, PUF60, ZC3HAV1L, SERPINB6, ZNF280C, MIEN1, ZSWIM3, FARP2, PIP5K1C, PTPRK, SEPTIN1, LRFN3, DTX3L, CWF19L2, EML3, PTRH2, ZNF713, RAVER1, FEZ2, COG2,
JAK1, ZFHX3, PSMD1, ZNF598, DNPEP, STK11IP, ANKRD52, PPIL1, HLA-F, TRIM28, SLC19A2, ZNF331, TAGLN2, CYB5A, TRIM21, IFI27, TMEM119, TMED9, PITRM1, FSD2, ZYX, TNIP1, TXNDC5, USP5, PTMS,
SNX15, MAP3K7CL, ARHGDIA, FSCN1, TMBIM4, HS3ST1, SH3BP1, FKBP15, TUBB2A, CEP192, PTPRCAP, WARS1, UPB1, APRT, TCTN1, MPP1, IDH2, NR2C2AP, PHYKPL, ZC3H12A, TGM5, LCP2, PRR32, SPRN, GRINA,
AK8, PMF1, DCTN2, GNAS, SF3B2, ACKR3, GSTT1, CXCL9, ZNF217, NOL7, SRM, PRPF40A, WDR13, LIAS, CTSD, STX4, RMND5B, ZNF329, NME7, ITGA1, PLSCR3, CCDC92, SLC35G1, PLP1, ARID2,
FAM86FP, RAB31, BAG6
